chlorpromazine-1217
Homo sapiens, Enrichr library Old CMAP

Set type: genes differentially expressed after treatment with a drug or compound
Resource: http://www.broadinstitute.org/cmap/

Up-regulated or higher (100):
- LCK (LCK proto-oncogene, Src family tyrosine kinase)
- SNAPC3 (small nuclear RNA activating complex polypeptide 3)
- RYR1 (ryanodine receptor 1)
- EML3 (EMAP like 3)
- PHF3 (PHD finger protein 3)
- TRPC1 (transient receptor potential cation channel subfamily C member 1)
- ZNF688 (zinc finger protein 688)
- TLE4 (TLE family member 4, transcriptional corepressor)
- PDE8B (phosphodiesterase 8B)
- TSNAXIP1 (translin associated factor X interacting protein 1)
- MAGOH2P (mago homolog 2, pseudogene)
- ST20 (suppressor of tumorigenicity 20)
- KIAA1659
- BAZ1B (bromodomain adjacent to zinc finger domain 1B)
- ECE1 (endothelin converting enzyme 1)
- ZBED2 (zinc finger BED-type containing 2)
- ZCCHC4 (zinc finger CCHC-type containing 4)
- COL6A1 (collagen type VI alpha 1 chain)
- PTPN18 (protein tyrosine phosphatase non-receptor type 18)
- GTF2A1 (general transcription factor IIA subunit 1)
- LGALS8 (galectin 8)
- VGLL1 (vestigial like family member 1)
- URB1 (URB1 ribosome biogenesis factor)
- RAB5A (RAB5A, member RAS oncogene family)
- PVR (PVR cell adhesion molecule)
- CD58 (CD58 molecule)
- BIRC3 (baculoviral IAP repeat containing 3)
- TLR2 (toll like receptor 2)
- DGCR11 (DiGeorge syndrome critical region gene 11)
- DEPP1 (DEPP autophagy regulator 1)
- PRDM14 (PR/SET domain 14)
- SUPT7L (SPT7 like, STAGA complex subunit gamma)
- CACTIN (cactin, spliceosome C complex subunit)
- IRF4 (interferon regulatory factor 4)
- SOX21 (SRY-box transcription factor 21)
- FNDC3A (fibronectin type III domain containing 3A)
- F11R (F11 receptor)
- ALDH4A1 (aldehyde dehydrogenase 4 family member A1)
- BMP1 (bone morphogenetic protein 1)
- USB1 (U6 snRNA biogenesis phosphodiesterase 1)
- PDGFB (platelet derived growth factor subunit B)
- AGFG1 (ArfGAP with FG repeats 1)
- MYL4 (myosin light chain 4)
- DNAJB5 (DnaJ heat shock protein family (Hsp40) member B5)
- UCP1 (uncoupling protein 1)
- SPOCK3 (SPARC (osteonectin), cwcv and kazal like domains proteoglycan 3)
- TBC1D8B (TBC1 domain family member 8B)
- NFKBIL1 (NFKB inhibitor like 1)
- WDR91 (WD repeat domain 91)
- DAG1 (dystroglycan 1)
- FGFR4 (fibroblast growth factor receptor 4)
- IL23A (interleukin 23 subunit alpha)
- HMGCS1 (3-hydroxy-3-methylglutaryl-CoA synthase 1)
- ALDOB (aldolase, fructose-bisphosphate B)
- TRIO (trio Rho guanine nucleotide exchange factor)
- LIMK2 (LIM domain kinase 2)
- TGFB2 (transforming growth factor beta 2)
- RTEL1 (regulator of telomere elongation helicase 1)
- SLC7A7 (solute carrier family 7 member 7)
- UGT8 (UDP glycosyltransferase 8)
- DDX17 (DEAD-box helicase 17)
- OLFML2B (olfactomedin like 2B)
- IL1A (interleukin 1 alpha)
- LTB (lymphotoxin beta)
- HAPLN1 (hyaluronan and proteoglycan link protein 1)
- PPP2R3B (protein phosphatase 2 regulatory subunit B''beta)
- CLDN1 (claudin 1)
- PMS2P3 (PMS1 homolog 2, mismatch repair system component pseudogene 3)
- TAT (tyrosine aminotransferase)
- CACNA2D1 (calcium voltage-gated channel auxiliary subunit alpha2delta 1)
- LOC91316
- STON1 (stonin 1)
- SHISAL1 (shisa like 1)
- CACNA1I (calcium voltage-gated channel subunit alpha1 I)
- LOC100170939
- HERPUD1 (homocysteine inducible ER protein with ubiquitin like domain 1)
- GIT1 (GIT ArfGAP 1)
- ZGPAT (zinc finger CCCH-type and G-patch domain containing)
- TLE2 (TLE family member 2, transcriptional corepressor)
- NCAPH2 (non-SMC condensin II complex subunit H2)
- AKAP7 (A-kinase anchoring protein 7)
- BBC3 (BCL2 binding component 3)
- KMT5A (lysine methyltransferase 5A)
- NPAS2 (neuronal PAS domain protein 2)
- EMP1 (epithelial membrane protein 1)
- RGS14 (regulator of G protein signaling 14)
- TMEM209 (transmembrane protein 209)
- CXCL8 (C-X-C motif chemokine ligand 8)
- ANKZF1 (ankyrin repeat and zinc finger peptidyl tRNA hydrolase 1)
- LOC150759
- MVK (mevalonate kinase)
- STXBP6 (syntaxin binding protein 6)
- NCKAP1 (NCK associated protein 1)
- TMEM63A (transmembrane protein 63A)
- KHSRP (KH-type splicing regulatory protein)
- YIPF4 (Yip1 domain family member 4)
- GART (phosphoribosylglycinamide formyltransferase, phosphoribosylglycinamide synthetase, phosphoribosylaminoimidazole synthetase)
- HERC4 (HECT and RLD domain containing E3 ubiquitin protein ligase 4)
- GSK3A (glycogen synthase kinase 3 alpha)
- ITIH2 (inter-alpha-trypsin inhibitor heavy chain 2)

Down-regulated or lower (100):
AHDC1, AMBRA1, AMT, ANKEF1, ANKFY1, ARHGAP17, ARHGEF10L, ASAP1-IT1, ASB13, BICRA, BRD9, CARD8, CBX7, CCL20, CDC25B, CDK9, CEP72, CLASP1, CNOT6, CPEB1, CYP1A1, DDX54, DKFZP547G183, DOCK1, EEF2KMT,
ELP6, FADS2, FAN1, FBXL6, FBXO46, FBXW12, FCGRT, FURIN, GABBR1, GDI1, GID4, GMIP, GPRIN2, GRPR, GRWD1, GUSBP3, H2AC13, HDAC5, HIRA, IL17RA, INPP5A, KRT86, LINC00339, LOC100288387, LRCH3,
LRRC37A3, MANEA, MAP6D1, MAST3, ME3, MGRN1, MOXD1, MPST, MUM1, NOL12, NOL6, PAQR4, PARP16, PEX26, PIGZ, PLEKHO2, PLSCR4, PPP3R1, PRAME, PRMT7, PRPH, PTDSS2, PTGFR, RARS1, RHBDF2,
RNF19A, SDAD1, SLC25A22, SLC27A5, SLC43A1, SNPH, SPOUT1, SREBF1, STAG3, STX1A, SULT2B1, TANC2, THG1L, TRAPPC6A, TRIM9, TSPAN15, TTC31, TUBA3C, USP27X, USP5, ZDHHC14, ZHX2, ZNF324, ZNF574, ZNF721
